CPC016 A549 24H-skf 86002 dihydrochloride-10.0
Homo sapiens, Enrichr library LINCS L1000 Chem Pert

Set type: genes differentially expressed after treatment with a drug or compound
Resource: https://clue.io/

Up-regulated or higher (35):
- ABCD3 (ATP binding cassette subfamily D member 3)
- ABCE1 (ATP binding cassette subfamily E member 1)
- ABLIM1 (actin binding LIM protein 1)
- ADAM18 (ADAM metallopeptidase domain 18)
- AP3D1 (adaptor related protein complex 3 subunit delta 1)
- APOOL (apolipoprotein O like)
- ARID5B (AT-rich interaction domain 5B)
- ATP2B1 (ATPase plasma membrane Ca2+ transporting 1)
- BTF3P11 (basic transcription factor 3 pseudogene 11)
- BUB1 (BUB1 mitotic checkpoint serine/threonine kinase)
- CREB3L1 (cAMP responsive element binding protein 3 like 1)
- DNAJC6 (DnaJ heat shock protein family (Hsp40) member C6)
- DTL (denticleless E3 ubiquitin protein ligase adapter)
- DYRK1B (dual specificity tyrosine phosphorylation regulated kinase 1B)
- EIF3M (eukaryotic translation initiation factor 3 subunit M)
- ERG28 (ergosterol biosynthesis 28 homolog)
- ETF1 (eukaryotic translation termination factor 1)
- FBXO24 (F-box protein 24)
- GNG5 (G protein subunit gamma 5)
- HNRNPA3 (heterogeneous nuclear ribonucleoprotein A3)
- IDH3B (isocitrate dehydrogenase (NAD(+)) 3 non-catalytic subunit beta)
- IFNA2 (interferon alpha 2)
- IGFBP1 (insulin like growth factor binding protein 1)
- IGFBP2 (insulin like growth factor binding protein 2)
- IL16 (interleukin 16)
- INF2 (inverted formin 2)
- ING1 (inhibitor of growth family member 1)
- ITGB6 (integrin subunit beta 6)
- JUN (Jun proto-oncogene, AP-1 transcription factor subunit)
- PDIA6 (protein disulfide isomerase family A member 6)
- RASGRF1 (Ras protein specific guanine nucleotide releasing factor 1)
- SMYD3 (SET and MYND domain containing 3)
- TG (thyroglobulin)
- TRIM13 (tripartite motif containing 13)
- ZNF451 (zinc finger protein 451)

Down-regulated or lower (50):
AAK1, ABCC3, ABHD6, ACTG1, ACTL8, ADAMTS7, AKR1C1, AKT1, ALX3, ANKRA2, AOX1, AP3S2, APOOL, ASPH, ATXN2L, BAHD1, BDH2, CAPG, CAPN9, CARMIL1, CCDC33, CCL5, CDKN2D, CHST3, COPZ2,
CPNE6, CRB1, CRCT1, CTSD, CXCL2, DMP1, DPF2, DR1, EHD1, EHMT1, EIF4EBP1, ENDOU, GDPD5, GJB3, IKBKB, ITGB2, NCK2, NPC1, NR3C1, PPP1R7, PRPF18, PTPRK, RNH1, SINHCAF, WASHC4
